Screen: Cell-essential genes in U-937
Species: Homo sapiens
Database: BioGRID ORCS
Description: To identify gene hits at an FDR < 0.05, ORCS estimated FDRs for the CERES Avana dataset using customized gold-standard positive and negative sets of genes. The custom positive set included genes essential in at least 90% of cell lines in both the CERES Avana dataset (PMID:29083409) and the 10 lines included in Bertomeu et al. (PMID:29038160). The custom negative set included genes essential in zero cell lines from one of the two datasets and in <=10% of the other dataset.
Cells: U-937 (Lymphoma Cell Line)
Setup: Timecourse, 21 Days
Phenotype: cell proliferation
Library: Avana (CRISPRn, knockout, Cas9)
Format: Pool, negative selection
Genes scored: 17670
Analysis: CERES
Hit criterion: Score.2 (FDR) < 0.05
Study: Meyers RM (2017), PMID 29083409

Hits (2376):
RAN, RPL37, AIRIM, RPL12, POLR2L, BUB3, SNRNP200, SS18L2, DTYMK, PSMB3, GINS2, CDK7, DPAGT1, PSMD7, POLR3A, PSMB6, YRDC, EEF2, FARSB, SARS1, NCBP2, PAFAH1B1, ESPL1, TRMT112, SMU1,
KIF11, RPL23, DBR1, PHF5A, WDR82, UTP4, POLR2J, MASTL, CHAF1B, SNRPD1, POP5, CDC123, SRSF2, WEE1, ETF1, RACK1, FAU, WBP11, KPNB1, DONSON, CCT3, NEDD1, RPS29, RUVBL1, PPWD1,
ZMAT2, LUC7L3, NIP7, TUBB, DDX49, RRM2, TXNL4A, POLR2I, ATP6V0C, POLR3K, PSMA6, SNAPC1, CDC45, VPS25, PRPF19, SPC24, SF3B4, DDB1, MYC, ATP6V1F, YARS2, RPLP2, POLR3H, SNRPF, PRELID1,
ANKLE2, LRR1, RPS13, PRPF8, TBC1D3C, CDCA8, CDC16, RPL4, RRM1, SEPHS2, PSMA1, SF3A1, RPS20, BUD31, MMS22L, ADSL, CHEK1, CTPS1, YARS1, DNM2, ATP1A1, CDC5L, CDC27, PSMD14, PDCD2,
RPL11, HSPE1, RNGTT, RPS9, RNPC3, NCAPG, SNU13, SRBD1, PSMA3, CDK1, NELFB, RFC2, PLK1, CDAN1, LSM2, ANAPC11, TCP1, RBM22, RPLP0, ORC6, DUT, PUF60, SNAPC5, XPO1, POLR2B,
SNRPB, DDX56, PELP1, RPS6, NUDT21, POLR1C, HNRNPH1, TIMM10, GEMIN5, MRPL21, CHMP6, KARS1, DHX37, EMC3, EIF2S1, COPG1, UBL5, TARS1, RPS11, ALG2, EXOSC8, RPP21, RFC3, ARL2, DYNLRB1,
UTP15, POLR2A, RPP30, CCT4, SNRNP25, CLTC, RPL27, BIRC5, SMARCB1, AFG2B, EIF3G, POLR2E, RPL9, KIF18A, MED30, PCNA, WARS1, WDR43, DMAP1, CIAO3, PRPF31, POLR2C, LYRM4, CDC23, ECT2,
ATP6V1B2, CSNK2B, POLE2, AARS1, HNRNPK, COPB1, XAB2, COPB2, RPL8, OSGEP, SNRPA1, HSPA5, PSMA5, XRCC6, USP36, ACTL6A, CARS1, MARS2, SF3B3, ELOB, MDN1, PRPF38A, RUVBL2, TAF6, POLR2D,
PRMT5, CNOT3, ZPR1, SUPT6H, CIAO1, TSR1, DNAJC17, PMPCB, POLD3, PFDN2, SF1, PSMB4, CPSF1, LTO1, HAUS5, ATP2A2, DAD1, EIF4A3, SNRPE, PSMA2, EIF4A1, USP5, WDR18, GMPS, ZNHIT2,
SPOUT1, CENPW, TIMELESS, GUK1, DDX41, NOP58, PRIM1, EIF2B2, SAE1, RCC1, CPSF4, SLU7, BRF2, MCM5, MAK16, ATP6V0B, GAPDH, TRRAP, SF3A2, GPN2, HDAC3, TAF1C, MCM2, NDC80, POLE,
RBM8A, SF3B2, AURKB, LONP1, SDE2, MRPL33, MARS1, CDC20, GLRX5, PKMYT1, CDK6, DHX33, GTPBP4, NUP85, RPS25, SBDS, PRPF38B, CDK9, SEC61A1, MTBP, COPS6, SMC4, GSPT1, RPL23A, INTS11,
HYOU1, SNRPD2, VCP, PPP1R8, EEF1A1, JAK3, NSF, SMC2, RPS3, DTL, ATP1B3, CDT1, COPS5, ATP6V1A, GPN3, MED8, TINF2, HSPA9, SAP18, EIF3A, WDR77, INTS3, TUBGCP2, PWP2, ZBTB11,
DHX8, ARMC7, TOMM22, RPS28, RPL38, SON, NEDD8, PSMC3, ANAPC4, EIF1AD, NPLOC4, CCT2, PGD, MRPL10, VHL, SAP30BP, UBTF, IARS2, ATP6V1G1, SNAPC2, PAM16, DHX15, SOD1, SNAPC3, POLR1A,
TAMM41, NUP93, WNK1, MCM7, NUTF2, MVK, PSMA7, RPL19, PAK1IP1, TRIAP1, TFRC, RPAP1, TXN, MED1, DDX54, WDR74, FBL, SF3B5, HAUS1, MIS18A, MRPS23, TRNT1, SBNO1, PHB1, UTP20,
H3C15, IMP3, RPA1, RPL3, RACGAP1, NUP43, GINS1, PPP4C, PGS1, ZNF830, CTCF, SSU72, SLC7A6OS, TRAPPC1, ALDOA, RPL18, YJU2, TTC27, DDX47, RSL24D1, BUB1B, COPA, RBM25, SRSF7, RAE1,
SFPQ, RPP40, RAD9A, TYMS, CNIH4, RPL32, CFAP298, TBCB, ELP5, EIF2B3, NOL10, CDC7, RPL7A, EXOSC4, NARS1, PHB2, TBC1D3H, MRPL43, METTL1, RPS8, HINFP, SUPT5H, MRPS11, MRPL57, IK,
ALG11, THOC7, NOL6, HNRNPM, RABGGTA, RPAIN, RPL14, UMPS, MYB, QARS1, BANF1, UBE2M, EARS2, RPS14, PDRG1, MED11, ELL, PCF11, NSMCE1, RPS16, INTS9, HARS2, PCBP1, EXOSC6, CINP,
RPL17, CSE1L, RPS19, PSMG4, ECD, COX7C, DYNC1H1, NOC3L, TONSL, GTF2B, CENPK, MIS18BP1, SNW1, MNAT1, AQR, LSM8, WDR1, RPS24, ST20-MTHFS, RMP64, CRCP, RBM39, ENO1, FOXD4, H2AC20,
RPL18A, GGPS1, TANGO6, DDX55, SETDB1, PSMD1, ERH, ELP1, IARS1, BUD23, CHERP, CFL1, MTPAP, TPI1, PSMD3, PRPF6, WDR55, LETM1, ZCRB1, H2BC11, NFS1, RPL13, FCF1, GPS1, WDR5,
PSMC5, EP400, SMG1, RPS27A, POLR1E, MRPL38, CENPN, INTS5, UFD1, TUBG1, BRIX1, ISCA2, URB1, RBM14, CHD4, POLR2K, GPN1, DHDDS, NMD3, PAICS, NUP205, RRP12, RFT1, ANAPC2, MTREX,
SUPV3L1, TNPO3, MTOR, DDX10, DDX24, RARS2, RAD21, IPO7, KIN, HMGCS1, VMA22, CPSF2, CLNS1A, IMP4, CHORDC1, HARS1, TRAPPC4, PCBP2, MCEMP1, NUS1, SDHB, TRAPPC3, MRTO4, SEC13, HNRNPC,
MRPL41, AP2M1, CDC37, DCTN5, PDCD11, PRMT1, GTF3A, EIF5, RTCB, NCBP1, PSMD4, SSRP1, RBBP5, CIAO2B, PSMD2, ZMAT5, COPS3, RPN1, DDX19A, U2AF2, RIOK1, PPP6C, PRC1, PPAT, NCAPD3,
CKAP5, EMC7, CTNNBL1, TRPM7, ZNF207, CCND3, NOP16, NDUFB6, PABPN1, EIF3D, AHCYL1, DHPS, LSG1, RPS15A, CHAF1A, MRPL53, KRR1, XRN2, PSMG3, RIOK2, PSMC6, SLC7A1, SNRPC, CPSF3, PHAX,
RPL27A, GARS1, ISY1, TARDBP, SEH1L, RPL5, MED6, RPL6, FEN1, FDXR, LSM7, ACTR1A, CYCS, MVD, GINS3, VMA12, RPS3A, MRPL49, MCM4, KANSL3, KIF23, CLP1, AHCY, SRP14, RPTOR,
YEATS4, DHFR, ARCN1, MRPS21, AP2S1, SRFBP1, TTI1, PABPC1, BMS1, RSL1D1, SPC25, PPP1R10, THOC3, TARS2, RFC5, METTL16, NACA, CCT5, ROMO1, CENATAC, NRBP1, PPP1R2, UTP3, NOC4L, TERF2,
NDUFB10, NPAT, POLR2G, NXF1, ISCU, SMC3, NRDE2, PPP2CA, MRPL12, UROD, MRPS16, SNRNP70, DHODH, MRPL15, CYC1, TBCA, U2AF1, EIF3F, EIF6, RPS23, ACTR6, MLST8, UPF2, RPL7, INTS4,
TOMM20, RANGAP1, PSMC2, NAA50, SMARCE1, COASY, SRSF11, TAF7, GET3, ILF2, MRPS6, MAT2A, RBM28, MSTO1, NLE1, SNRPD3, AFG2A, MRPS34, ANAPC15, POLR3B, SDHC, EIF3CL, PTPMT1, DPH3, FAM25G,
SNAPC4, COPZ1, CCDC86, PMF1, GRB2, CCNH, PGAM1, GTF2A2, EIF3E, PRELID3B, EXOSC2, NRF1, PFDN6, PNPT1, DNAJC11, NAE1, CHMP4B, SCFD1, PSTK, RABGGTB, TUBGCP5, EPRS1, SART1, SCAP, EIF3I,
THOC1, CACTIN, GTF2E1, CAD, SF3A3, HAUS6, COQ4, RPL15, SF3B1, EIF5A, PFN1, SRSF3, SUPT16H, RRN3, RBBP4, DARS1, NHP2, CHMP2A, CUL1, RPS18, NUP50, MRPL18, SRP72, NIFK, NDUFA6,
RPAP2, SNRNP27, MRPL27, OIP5, CCNA2, KATNB1, PSMD6, UBE2S, U2SURP, UQCRFS1, PPA1, SPI1, NAT10, ESF1, CRNKL1, RPL10A, NUP133, PPP1R7, METTL3, RNMT, CAPZB, ARIH1, TBL3, NMT1, RHOA,
SNRNP35, MRPS22, RPL35, NOP10, ATP5ME, POLR2H, HSPE1-MOB4, AHCTF1, NAA15, EIF4G2, PLK4, BRD4, RPL31, CMPK1, NCAPG2, HEATR1, RPL24, FARS2, POLD1, PSMC1, PMPCA, PSMD13, RNPS1, NUBP2, NUP88,
ELP3, TPR, POLR3E, MRPS12, RBBP6, PAXBP1, PSMA4, NOL9, ATP6V1E1, CHMP5, COPS8, RBM19, SRP54, TUT1, SDHA, UQCRC2, USPL1, CEP43, NOP2, CDC6, SACM1L, LDLR, DNAJA3, PTCD3, PPP2R3C,
VPS28, TRAPPC8, SENP6, ALG14, DCTN2, SNRPG, TFAM, NOB1, MCM3AP, GRPEL1, PPP1R12A, GTF3C6, CSTF1, PKM, VPS41, DDX42, NDUFA8, YKT6, IPPK, EXOSC5, ELP6, DYNC1I2, UFM1, GINS4, BOP1,
LRPPRC, MRPS24, MRPL23, EXOSC10, INCENP, INTS1, RPL37A, NOP14, PTPN11, WDR3, WDR75, URM1, NUF2, CHCHD1, EPC2, CFAP20, FNTB, UBA2, NDUFB4, MRPS35, PI4KA, RPA2, ZNF559, PPAN, WDR12,
EIF3B, TMEM258, TELO2, HJURP, THOC5, NCAPD2, RPS2, CCNK, RPS12, TUBGCP4, MRPL17, CDCA5, RPA3, ALG1, H2AC18, PRPF4, VARS1, PTBP1, ACLY, MRPS18B, SDHD, PSMB2, HSPD1, NVL, IPO9,
AURKA, WDR24, MYH9, NDUFS5, RBBP8, EEF1G, EIF3M, ERCC2, BYSL, KRI1, ZBTB35, SMNDC1, GBF1, PPP2R1A, CDIPT, UQCRQ, METTL17, TBCD, SMC5, GMPPB, CTU2, MYBBP1A, CIAPIN1, EEFSEC, NDUFAF3,
NDC1, GNB1L, MRPL16, MED17, SOS1, NELFA, GTF2H4, NSMCE3, KMT2D, EMC1, RRS1, RBM17, MRPS14, CTDP1, PSMD12, WDR70, NDUFC2, NUP160, IPO11, RPL36, ILF3, BCS1L, NDUFB3, MED24, NAMPT,
GTF2H1, GPI, PSMD11, PSMB7, ACIN1, MTG2, MED21, NDUFS1, SART3, UQCR10, THG1L, TOP3A, SLC7A5, PPA2, ATIC, TFIP11, PTPN23, GFM1, NOP56, MRPL55, TOMM40, POLR1H, PTPA, EIF4E, IPO13,
NDUFS8, MCM6, PLRG1, QRSL1, TWNK, UBE2I, PCID2, GRWD1, NAPA, COPS4, TRAPPC11, MRPL45, DR1, DDX23, SYMPK, MRM2, SHQ1, CHCHD4, WDR25, EFTUD2, ANAPC5, MFAP1, FMC1-LUC7L2, KAT5, NDUFB8,
TMA16, URI1, EWSR1, UBAP1, MRPL39, LSM3, SGF29, RPS5, GEMIN6, BORA, RPL26, SNRNP40, HNRNPL, CCT6A, VIRMA, TTI2, PFAS, ECHS1, NDUFA11, SMG7, FPGS, GTF3C2, NDUFB9, VPS13D, MICOS10,
NDUFA2, CSTF3, CDK11A, LARS1, RPL34, PES1, GPX4, IRF2BP2, INTS7, MTERF4, GOT2, CWC22, DCTN6, SLC25A3, UBA3, SETD1A, GFER, DDX51, UPF1, UQCRC1, PRPF3, CCDC59, MED22, EXOSC3, TOPBP1,
POLR1B, ZC3H18, COA5, MED9, SMN2, STIL, ATR, EPN3, EBNA1BP2, TICRR, CENPH, STX5, NCAPH2, VPS29, SASS6, TSPYL5, MAGOH, NOTCH2NLA, STRAP, H2BC13, SLC4A7, TOP2A, PDAP1, NUP107, ATP5F1E,
RPE, ACTR2, MCMBP, H2BC4, POLR3F, SLC39A7, RGPD6, SLC25A26, WDR7, ATF4, POLR1F, TSG101, EMC4, AARS2, CENPT, ADSS2, TMX2, UTP23, EIF2B4, MOCS3, NOL7, OGDH, EIF2B1, KCMF1, SLC35B1,
MRPL28, XRCC5, COPE, SRSF1, MRPS5, CMTR1, RPF2, EIF3H, POTEG, FGF10, NUP155, LRRC37A3, SEPSECS, MRPL32, RPS17, TTC1, NUBP1, NDOR1, XPO5, COG3, DNAAF10, HAUS4, NDUFA10, MRPS7, CUL2,
LSM4, BCLAF1, GRSF1, MRPL34, SRCAP, GART, ACACA, SMG5, NDUFAB1, TIMM9, TTF2, LSM6, METTL14, MRPS27, NDUFS2, MRPL35, RPP14, RBM48, FXN, UBR4, ST20, PPP1R15B, FAM86B1, MARCHF5, ALYREF,
REEP4, PSMG2, CDC40, NBPF11, TUBGCP6, RAD51, POT1, MCL1, BRF1, NOL8, KNTC1, ZEB2, TSEN54, ORC1, EEF2KMT, ATP5F1B, NSA2, OR1J1, MRPL46, KTI12, TEX10, PWP1, PLA2G10, ANAPC13, PNN,
BDP1, MRPL3, MAD2L2, MED4, TIMM44, POLR2F, DICER1, TAF5, RNF4, SKA3, FDPS, DNAJC9, DIS3, TRAIP, ATP5MF, PLAGL2, UBE2N, GET1, RTF2, MPHOSPH10, TRMT5, AFG3L2, MIPEP, HAUS3, TRAPPC5,
NOL12, HNRNPU, CCT8, GATC, KAT8, RICTOR, USP14, ELAC2, HEMK2, SRP68, UQCRB, COX17, GEMIN4, PRPF40A, PDPK1, TP53RK, NDUFB2, GTF2H2C, TSFM, TMED2, NFYC, MED26, NUP98, MRPL4, MRPS25,
TIMM13, ABCF1, CTR9, IBA57, TXNL4B, LARS2, RBMXL1, TOE1, FARSA, RPN2, METAP2, SNF8, HGS, GGTLC2, ADAT2, CNOT1, RCC1L, NUP54, AAAS, PIK3C3, WDHD1, DDX5, HIRA, DNLZ, COX10,
MRPL40, ICE1, LTV1, MBTPS1, EMC6, SMARCC1, COQ2, COX5B, CNOT2, MRPL20, UBE2L3, MED18, TTC4, ACTR8, TIMM23, SMG6, CWF19L2, DMAC1, RCL1, ERAL1, PNO1, DAP3, CEBPZ, POLG, HMBS,
COG4, MFN2, TAF10, POLG2, DSN1, FECH, NDUFV2, MRPS9, FIP1L1, RPL17-C18orf32, MRPS31, NDE1, NDUFB7, SEC63, SEC61G, POLA2, MRPL36, SNIP1, RAB6A, H2AC13, STRN, JAZF1, PRORP, SUGP1, ATP5F1C,
DCTN3, RRP7A, RPS15, DDX27, MRPL48, SURF6, NOM1, PARS2, SAMM50, VMP1, VPS33A, EIF2B5, NCAPH, NAA25, PSMD8, AQP7, PRKRIP1, TMED7, ACTR10, RPL28, GCN1, CPSF6, RPLP1, POLR3C, MIS12,
GFPT1, CEBPA, VPS18, SLC20A1, TRIT1, SPCS2, LIAS, WDR4, ORC5, H2BC14, URB2, DPF2, DDX6, RPUSD3, VPS35, ABCE1, TSEN2, MRPL13, ELP2, MYBL2, DDX21, ATP5F1D, RAD17, XRCC3, COA6,
MRPL14, RAD51D, BANP, EIF4G1, AGAP6, TMED8, NAA35, GOLGA6A, FTSJ3, KANSL1, SYF2, RPIA, SFSWAP, NPIPA1, ANAPC1, PGP, DNM1L, RPF1, MRPS2, PPARGC1B, CCDC174, YBX1, TAF5L, GCSH, SRRM2,
PPIL4, ESS2, MTG1, COQ7, RPRD1B, NFYB, RPUSD4, RFK, MRGBP, CENPE, INTS2, LENG8, AKIRIN2, TTK, SLC3A2, GTF3C5, KIF18B, COA7, MIOS, KLC2, CCAR1, HAUS8, GTSE1, YTHDC1, CCT7,
RPSA, GLS, MRPL58, POLR3D, RNF40, MCM3, CIT, DDX18, DLST, DDX20, PPRC1, RRP15, CENPA, GTF3C4, NUP153, OTOP1, ARF4, TCOF1, SEC61B, TADA1, GNL3, BUD13, SPDL1, SHMT2, AK6,
RMI1, TRUB2, PPP1R11, CLASRP, NAF1, UTP18, ARID1A, DOLK, LDLRAP1, ZC3H8, ING3, PRDM10, SARS2, GOSR2, SEM1, TUBGCP3, MCAT, FZR1, TAF1B, SNAP23, MTHFD1, PPIE, PPIL2, NUP214, ZNF382,
ARGLU1, NDUFAF8, E4F1, RNF20, C1QBP, SGO1, EXOSC7, MST1, COX11, TBC1D3B, ATP6V1D, DDX1, SRPRB, PREB, IFITM3, RBSN, PYROXD1, AAMP, GNL2, STRIP1, NDUFS3, TOP1, ZFC3H1, RTRAF, PSMG1,
ZCCHC9, TUBB8, EXOC3, ZNF442, LIG3, IFT70A, TSLIG3B, MMS19, CEP131, SRP19, GTF2A1, CAMLG, ZNG1B, MAU2, DHX16, NUP62, YY1, POLD2, 729574, SRRM1, RRP1, NOP53, ARID2, MRPL51, TAF6L,
EEF1E1, DIMT1, SMARCD2, DDOST, DBF4, PIK3R4, SKIC8, CFDP1, TBCC, DNTTIP2, RAD51C, CPOX, GTF2H2, E2F6, PPCDC, POC1A, TAF1D, BRCA2, ZNHIT3, LRP8, RABIF, CDC73, CENPC, SMARCA5, RFC4,
VARS2, KANSL2, TROAP, NKAPD1, SEC16A, H2BC6, OR2A1, NUDC, MRPS28, USP8, HAMP, MEPCE, YME1L1, COQ5, HOXA13, NUCLEOLIN, NOP9, CARS2, HYPK, RIF1, H2AC12, GJA3, SNRPA, HLA-C, ERCC3,
ATP6V0A2, NDUFAF1, RPAP3, CWC27, YJU2B, SRPRA, HUS1, WDR46, MPHOSPH6, COX15, PRPF39, ZNF14, GTF2H3, MED7, DDX52, DDX46, ACTB, MKNK1, HSCB, UTP11, TGS1, OR7D4, GLE1, TPP2, PET117,
HEATR3, ATL2, ITPK1, MRPL50, LSM11, CBLL1, H2AC4, UTP25, CEP192, TFB2M, MRPS18C, TADA3, YEATS2, POP1, PFDN1, HMGCR, TSEN34, MRPL2, UBC, ALAD, WDR48, KIF20A, RBAK-RBAKDN, AATF, NOLC1,
FOXRED1, USP37, HNRNPA2B1, VPS51, SRRT, PPIL1, RPP38, NSL1, TMED10, ZW10, DHX36, DROSHA, GTF3C1, LSM5, MRPL47, SRP9, SUDS3, COX16, RPS27, ANKRD11, SLC2A1, BUB1, LCMT1, MED28, MCM10,
SKP1, COG1, GTF2F2, OR5K2, PCYT1A, CDCA3, SCYL1, MRPS30, POLRMT, DRAP1, YAE1, ZNF407, UROS, PDCL, MAD2L1BP, MECR, CFD, NSUN4, EIF5AL1, C9orf78, FASTKD5, TPRKB, KDSR, BAP1, OSTC,
ARHGAP45, SUPT20H, DYRK1A, TXNRD1, ATF7IP, DAZAP1, MRPS26, POP7, HSD17B12, RPS19BP1, IMPDH2, ZNF574, PRRC2A, STK11, NOPCHAP1, OR2T3, ASB4, DOHH, CRLS1, SYS1, KRTAP5-7, EDC4, PGM3, USP17L5, LAMTOR3,
EXOC4, DHX9, DARS2, NDUFC1, COXFA4, DDX28, ARGFX, VPS37A, ABCG1, PDSS1, PNKP, SKA1, MED10, ELP4, FASN, C6orf136, HMGN2, UBE2D3, PAF1, CCNF, MRPL22, CNOT9, MRPL9, TIMM22, RBM42,
OXSM, ZNF676, LINC03124, GADD45GIP1, NBPF3, DLGAP5, KRABD5, HSPA14, GON4L, OR7A10, RBM33, TEDC2, MALSU1, UQCRH, DLG1, H3C13, RANBP2, NOL11, HECTD1, SRSF10, SDAD1, ZFP69B, DDX11, GNPNAT1, ATP5MG,
EXOSC9, PABIR1, ZFP90, HK2, PPIA, PSMB1, IER3IP1, ZFP36L2, OR10Z1, TPT1, SSBP1, TIMMDC1, MRPL37, MRPL54, ACAD9, TDP2, GTF2E2, SOD2, ALAS1, PCM1, COX6C, ORC3, MCRS1, GNG5, ATP6V0D1,
SLC38A2, ZNF317, FBXW11, CLSPN, RTTN, OPA1, DEK, COX4I1, MRPL24, INTS8, DDI2, PMVK, KIF14, CBX1, WDR83, H2BC21, MBNL1, ATRIP, PISD, MRPS10, ZNF492, MED19, COPS2, TIMM29, AGAP5,
PYCR2, PSMC4, SUPT4H1, NDUFS7, MAPKAP1, KDM8, TEDC1, NELFCD, SLC5A3, ATP6V1C1, C19orf53, SDHAF2, RHEB, NBPF15, MRPL44, TAF2, NPIPB6, ANKRD36, ABHD11, SPDYE1, TMEM161B, TSLIG1, ZNF254, REV3L, EIF4B,
TMEM167A, NDUFAF7, UBA52, NUDT4, SPATA31A6, PDS5A, AURKAIP1, TACC3, SPCS3, RSRC2, TKT, PPP1CB, SYVN1, RNF14, PC, MRE11, NUCB1, CORO7-PAM16, ZNG1C, SLC25A22, COX6B1, GALP, KNL1, KRTAP4-2, PPIH,
GTF3C3, ANKRD20A2P, IRS2, ATP6V1H, EXOSC1, MOG, TUBA1C, FAF2, NDUFAF4, PSME1, NDUFAF6, ORC4, SH2B1, UBXN4, INS, TIPRL, FDX1, TRNAU1AP, SPRTN, YTHDF2, ANKRD49, RARS1, NDUFB5, WDR62, RPS7,
TPX2, ZFR, NME6, TUBA1B, TOMM70, BCAS2, ALDH18A1, UQCC2, TRMT10C, DNAJC8, MMACHC, ABT1, PTCD1, UQCC1, PDE4DIP, RPL36AL, EIF5B, SULT1E1, ZWINT, DLD, PDCD5, THAP12, ZNF335, CHTOP, OR4F4,
NCLN, H2BC10, DENR, COX18, RAB10, ETFB, MRPS18A, PSD4, SKP2, TAF1A, PYM1, ZNHIT6, STX18, MAD2L1, H2AC14, GOLGA8K, RAD1, H3-3A, ZNF763, GFI1, AASDHPPT, MTRFR, H4C12, H2AZ1, DDX59,
LAMTOR4, COG2, NPB, IWS1, ANLN, MTCH2, LIN9, LRRC37B, DPH5, UBA5, MRPL19, UNC50, PTTG1, ZNHIT1, ALG9, FANCF, CDC26, OR2A25, OR8D1, SUCLG1, ATP5F1A, MANF, DCTN4, PPP4R2, KIFC2,
GAR1, MICOS13, THAP1, TFDP1, BTAF1, SCO1, TTC14, SLC30A9, H2BC15, ZNF506, FLI1, HSP90B1, RINT1, RANBP1, ISG20L2, OR2M3, ZBTB17, TBL1XR1, SUGT1, PRPF18, CFLAR, SDC1, MRM3, DCTN1, YBEY,
DYNLL1, SNUPN, SIN3A, AZIN1, GATB, NOA1, MRPL1, GGT1, PTP4A2, ALG1L1P, THOC6, LIG1, UXS1, PFDN5, MTHFD2, USP7, H2BC3, MTR, RPS21, DPH2, CCNB1, ALG12, DHX30, HNRNPF, SNRPB2,
CAND1, UFL1, INTS12, NAA20, FBXO5, WSCD2, PDSS2, STT3B, ATP10B, GTPBP10, SETD5, CHTF8, VEZT, COX5A, H2BC7, DOLPP1, NELFE, MDC1, NDUFA5, SLC25A10, TIPIN, WARS2, ZSCAN20, DIDO1, NUP58,
MED27, EGLN2, NUMA1, RAB7A, METTL23, MAX, VPS72, GET4, USP39, TSC2, UBE2G2, CUL3, ZNG1E, GPATCH1, ISCA1, PPP1CA, TMEM208, PDCD6, CTU1, WAC, EFL1, REXO2, EMC2, BOLA3, ELOA3BP,
KRT10, LIPT1, NFRKB, ATPAF2, MTERF3, PPIAL4G, RPS10, NDUFV1, LCE1C, ZNF622, PHF12, NSMCE2, IPO5, RPL41, CBFB, TBP, MRPL30, PELO, GANAB, C1QTNF4, MED29, PPAN-P2RY11, MIMS1, HNRNPCL1, ANKRD17,
CHMP7, ARPC3, SERF2, MAPRE1, NUDCD3, HIGD2A, NOC2L, TAF8, KEAP1, STARD7, RUMY2, ACTR1B, ZRANB2, RAC3, UTP6, PPM1E, DHFR2, COA3, VPS26A, XRN1, CHCHD3, LST1, MDH2, GABPB1, SMARCA4,
MTRNR2L8, LAMTOR2, CYB5B, CDK2, TICAM2, RBX1, NBEAL1, ZNF236, SCO2, H2BC17, NFATC2IP, XRCC2, INTS13, C17orf58, ZNF687, UBR5, TRIR, BTF3, KIF15, SMC6, RTF1, PI4KB, RNF5, SMG8, RPL30,
CLUH, ODR4, SUPT7L, MGAT1, EIF4E2, BRD8, NFU1, RNASEH2C, PLEKHG3, ARPC4, LSM10, HIF1AN, CLPX, ZNF816-ZNF321P, BPTF, RBM5, OR6F1, GPRIN2, PRCC, NIPBL, UBQLN4, CCP110, TADA2B, SARNP, CHMP1A,
MZT1, TSSK4, ABHD13, FLII, SNRNP48, SLBP, ZFP1, VPS45, WASHC3, NSMCE4A, GABPA, CHGA, MEAF6, TRMT61A, SINHCAF, NPEPPS, DPY19L2, GEMIN7, PRP4K, OR2T4, OR2A4, PALB2, GFM2, SF3B6, TEFM,
TBCE, ABCD4, DHX38, NPIPB5, OR2T29, CCNL1, IPMK, PTMA, GSTT2B, MRPS17, OR2T5, TMEM82, STAT5A, KGD4, MYO1H, FNTA, FOXK1, KRT17, CWC25, POLR1G, UBE4B, RRP9, CDK13, CDK12, CYP2A13,
H2AX, NPIPA5, TUBE1, RNF8, WDR36, OR1D2, SDHAF1, ADAT3, RNASEH2A, INO80B, KMT2A, H2BC18, FNBP4, CLCC1, SLC38A1, IGSF5, POGZ, TSC22D2, RCOR1, SRRD, PRAMEF6, ANP32E, SLC25A36, FAAP100, TRA2B,
TIMCC, GALE, RNASEK, YIPF5, PARN, BRCA1, PPY, FBXO7, CPAP, MED23, PDK1, SCD, CENPX, SLC9B1, CARM1, SAP130, LIN54, OSBP, H2AC6, RAB11A, TCERG1, GEMIN2, CS, RPL13A, LAMTOR1,
COQ10B, COX19, DPH1, FBXL5, EIF1, PSMB5, SYT1, BTF3L4, ARMC6, KIFBP, PUS1, ZBTB7A, TFB1M, EDAR, PLGLB2, PPIAL4D, ASCC3, TLCD1, GAK, OR4K1, LARP1, DPH6, BCL2L1, EPOP, THAP11,
LYRM2, DNMT1, STON1-GTF2A1L, DDX17, UBE2J2, INTS15, RTEL1, HS6ST1, RPL29, PBRM1, USH1G, PNISR, EXOC7, TEN1, HNRNPD, WAPL, YPEL1, CHKA, NUBPL, UBA6, FKBP3, NARS2, TLN1, SMARCD1, GNB1,
CYFIP1, WTAP, TUBD1, TOX4, COQ3, CDC42, MED25, BOLA2, INO80, TRIM49C, PIGO, GIGYF2, DRG1, SRF, CLK2, RPL7L1, MED16, STN1, PPME1, SSB, BCCIP, COX6A1, TMEM240, WDR59, NGLY1,
CEP97, CCDC47, PRRC2C, OR1E2, FH, RBM4, WDR83OS, EIF3J, LIN52, H2BC12, NBAS, ZNF217, POP4, CRAMP1, E2F3, PKD1, ZMYND8, HSPA8, FRG2, MOK, MRPL11, ZNF468, NAA30, MBD3L2, ISYNA1,
GPATCH8, MED20, AIDA, NDUFA9, ASNSD1, HOXD13, NHLRC2, ZNF284, WASHC5, NPM1, EP300, DYNC1LI1, UGP2, RBFA, TAS2R10, FSAF1, PIK3CD, IFITM2, FPGT-TNNI3K, NGRN, WASHC2C, C6orf15, TM7SF2, GYS1, MRPS15,
CTDSPL2, FANCM, RHOQ, EXOC2, SP2, WDR33, UBFD1, NUP35, NDUFA3, RAD50, NDUFA13, INTS14, ZNF728, ELOF1, FAM32A, PMM2, WDTC1, ARFRP1, DGCR8, NAGLU, KCNC3, EEF1B2, SPAG5, ZNF253, PPP6R3,
ANAPC10, PPIAL4A, ITGA6, RNASEH1, CMKLR1, DDX39B, SETD2, TBC1D5, SECISBP2, BCL2A1, BRIP1, CENPS, TUSC2, KPNA6, WSB1, HOXD11, PIK3CG, SPDYE2, OXA1L, BRAT1, WBP1, DNAJA1, SRSF6, SLC1A5, LURAP1L,
BORCS8
